# SLAMF6

Organism: Homo sapiens
Source: Harmonizome dataset LINCS L1000 CMAP CRISPR Knockout Consensus Signatures
Set type: gene perturbation
Association: gene-gene associations by differential expression of gene A following perturbation of gene B
Measurement: gene expression by L1000 assay

SLAM family member 6. The protein encoded by this gene is a type I transmembrane protein, belonging to the CD2 subfamily of the immunoglobulin superfamily. This encoded protein is expressed on Natural killer (NK), T, and B lymphocytes. It undergoes tyrosine phosphorylation and associates with the Src homology 2 domain-containing protein (SH2D1A) as well as with SH2 domain-containing phosphatases (SHPs). It functions as a coreceptor in the process of NK cell activation. It can also mediate inhibitory signals in NK cells from X-linked lymphoproliferative patients. Alternative splicing results in multiple transcript variants encoding distinct isoforms.[provided by RefSeq, May 2010] (NCBI Entrez Gene Database, 114836)

Increased expression (250):
HSPA1A, DKK1, RPS4Y1, LAMP3, RBM47, HSPA6, CLPX, CKM, TNNC1, KLHL41, AKR1C2, MYL1, MYBPC1, TIMM9, LY96, TFPI2, CTSH, DPYD, TNNC2, TNNI2, BAG3, MYL2, TNNI1, FLRT3, FHL1,
TUBB2B, TTN, TBC1D8, ALDH1A3, MYL11, RTN2, STEAP1, TACSTD2, ACTA1, MME, PLAAT3, ZIC1, NEDD9, CYP1B1, ABCC4, PCP4, FN1, RNASE6, CX3CR1, AHR, DSG2, SMCO4, CSRP3, HOPX, CDKN1A,
TSPAN8, SLC39A4, UCHL1, ARG2, ZBTB18, FGG, NEU1, NELL1, OSBPL9, CLIC3, RPS27L, MYH2, NIBAN1, RIT1, ACP5, FXR1, CHAC1, DIPK1A, RAI14, MOXD1, KLHL24, GPNMB, OXTR, TPM3, ARHGAP29,
KCNJ16, ATP2A1, GDF15, SGCE, MSMB, MGP, KL, PDGFC, ACTN2, PXDC1, RRAGD, PLK2, SLN, SMPX, AKR1C1, ENO3, MNAT1, TM4SF1, MET, GNG11, BMAL2, SFTPB, WWTR1, MYBPC2, IGF2BP3,
GPR137B, RDH11, TXN, FRMD4B, HMGCS1, TGFA, CLEC7A, EGR2, NBPF10, ADGRF5, PLCB1, CDH6, SERINC1, BEX4, APBB2, FYB1, IL7R, SETBP1, IL6ST, CPVL, CEMIP, ACSL3, NKX3-1, DES, LPXN,
GIMAP4, TUBB2A, CHIC2, LBH, DARS1, TSPYL5, TBC1D4, FXYD2, RHOBTB1, METTL5, APOLD1, ACVR1, NBR1, KCTD12, SLC7A7, TFPI, S100A11, RGCC, BAG2, LPAR1, TYRP1, FSTL1, SNX7, SPON2, GUCY1A1,
PTP4A3, TNNT3, SLC16A4, SEMA3C, ANGPT1, BIN1, EFEMP1, GIMAP6, DCBLD2, SPATS2L, AREG, CMAHP, IER5, SH3BP4, ADAMTS1, SRPX, SPINT1, LRRC17, ADGRG6, PDE4DIP, DPP4, PDZD2, DNM1L, TGFBI, DAB2,
HOXC10, SMS, CD46, NFIB, LDB3, NR3C1, IGFBP6, PLXNB2, MAGEA3, LYPD1, PPBP, IL13RA2, IFIT1, SERPINB2, TIPARP, NT5E, MYOZ2, P4HA2, GPRC5A, PLS3, TPM2, TPM4, CCDC28A, CALB1, MYO1C,
NRBF2, PNMA2, FABP7, APOBEC2, RGS10, VAMP5, MYOT, PICALM, MBNL2, KCNJ15, SLC38A6, FILIP1L, RAB8B, PPP1R15A, PTGS2, ATP11B, NCK1, UBFD1, PMAIP1, PYGM, DOCK4, MB, DUSP3, SYNM, LAMC1,
ZMAT3, PLN, BAZ2B, AGTPBP1, RGS17, LEF1, TACC2, RIOX2, CD300A, RAB11FIP2, MYOZ1, SIM2, DEPP1, SLC2A6, CALCA, ZC3H15, CAPG, SGCB, MVP, PARD3, SASH3, ADAM9, MAB21L1, GOLPH3, TNFSF10

Decreased expression (249):
OLFM4 CA2 ELANE GRIA2 LEFTY1 CLCA1 AZU1 DEFA4 MS4A3 UGT2B17 ZG16 MAP7 CXCL12 SCGB2A1 ESR1 ADH1C HMGCS2 ZW10 SLC26A2 TFF3 SLC26A3 CEACAM7 MMP9 PRG2 FABP1
PRTN3 TCN1 SERPINE2 ADIRF CLC CEACAM8 CLCA4 MUC2 TBX3 SCGB1D2 CDCA4 FGFR3 PIN1 MPO ORC1 NHERF1 CYTL1 BEX1 MS4A12 GNA11 IFITM1 HSD11B2 MSX1 CHKB TCF4
CST3 SLC25A13 CDKN2C BPI GUCA2A RFC5 CTSG MEP1A SLC6A8 F3 ARNT2 FCGBP NR3C2 SPON1 HP MRC2 TPSAB1 ASH2L CD40 GARS1 PCK1 PLTP DNAJA3 ITM2C AQP8
NPTX2 SELENBP1 KRT20 RNASE2 PGAM1 HEPH KIF20A SLC75A1 NTRK2 TLE1 CDC42 UBR7 CAMP GUCY2C UGT2B15 ACKR3 SHC1 DHRS11 GAL BTBD3 WFS1 CCL4 SLC39A8 KRT6B CST7
YWHAB ACTN1 U2AF1 COL6A2 CRISP3 MECOM SELENOP CLEC11A SPINK4 BAALC AHCYL1 FEZ1 TCTN2 HBB ARG1 CENPE SLC38A1 DAAM2 ZMYM2 CEACAM1 SCGB2A2 KAZN GUSB SRSF6 LINC00623
C1R EDN3 TRH KCNN4 SPARCL1 VSNL1 PI3 MFGE8 SRI SUPV3L1 ARHGAP44 KRT17 ZC3HAV1 ICMT GPA33 PBX1 COG2 PID1 GCG NFKB1 PPFIA1 PLPBP MPHOSPH8 LOXL1 PTCH1
FGF9 XK YTHDF1 HMGN5 TSPAN7 HMGB1 UGT2B28 HERC2 CLDN8 PIGR PRKACB HNRNPM MYLK KRT6A SATB2 SI PIP4K2C KRT16 PLXNB1 SUB1 PUF60 CA4 SDF4 ZNF552 DDX39A
COL5A1 RNH1 SCD CFTR S100A9 CD177 H2AX SST COPS7A MMP11 GRAMD2B NNMT UBE2D3 DEFB1 KLRB1 NAP1L3 HSD17B6 MMP28 USP11 DLST CCP110 GPM6A P4HB STMN2 SCD5
NDRG2 VPS16 OPHN1 GABRE CD69 SLC16A1 ATP1A1 CRIP2 DNAJB6 DUT CEACAM6 BLTP2 FTH1 GJA1 SDC3 C14orf132 SLC39A14 KRT5 DSG3 SDC4 TST PCSK6 PSMC3 CHP2 C1S
RGS13 IMPDH2 PFKFB3 CD83 PRPF31 PER3 SEMA6A ADAMDEC1 NR1I2 PRKAR2A PLCD1 FAM107A JCHAIN HSD17B2 ALDH18A1 NDP PDGFRA NFATC3 PPFIBP2 TXNIP PLP1 HPX SFRP4 CHPT1

Link: https://ncbi.nlm.nih.gov/gene/114836
